Organism: Homo sapiens
Source: Enrichr library LINCS L1000 Chem Pert
Set type: genes differentially expressed after treatment with a drug or compound
Resource: https://clue.io/

Up-regulated or higher (31):
- DEPDC1 (DEP domain containing 1)
- REEP4 (receptor accessory protein 4)
- AKR1A1 (aldo-keto reductase family 1 member A1)
- HEMK1 (HemK methyltransferase 1, mitochondrial release factors N(5)-glutamine)
- PRAMEF11 (PRAME family member 11)
- DDX52 (DExD-box helicase 52)
- RREB1 (ras responsive element binding protein 1)
- APOOL (apolipoprotein O like)
- TBC1D1 (TBC1 domain family member 1)
- AKIRIN2-AS1
- IL12A (interleukin 12A)
- TXNRD1 (thioredoxin reductase 1)
- IGF1R (insulin like growth factor 1 receptor)
- DNAJB2 (DnaJ heat shock protein family (Hsp40) member B2)
- GNAI3 (G protein subunit alpha i3)
- NPEPL1 (aminopeptidase like 1)
- KIR3DL1 (killer cell immunoglobulin like receptor, three Ig domains and long cytoplasmic tail 1)
- NALF2 (NALCN channel auxiliary factor 2)
- PRLH (prolactin releasing hormone)
- CCL5 (C-C motif chemokine ligand 5)
- EHMT1 (euchromatic histone lysine methyltransferase 1)
- ASB4 (ankyrin repeat and SOCS box containing 4)
- CYP3A7 (cytochrome P450 family 3 subfamily A member 7)
- HOXB8 (homeobox B8)
- DHRS12 (dehydrogenase/reductase 12)
- DKK3 (dickkopf Wnt signaling pathway inhibitor 3)
- ABHD2 (abhydrolase domain containing 2, acylglycerol lipase)
- HNRNPF (heterogeneous nuclear ribonucleoprotein F)
- RPA1 (replication protein A1)
- ATP2B3 (ATPase plasma membrane Ca2+ transporting 3)
- DNAJA2 (DnaJ heat shock protein family (Hsp40) member A2)

Down-regulated or lower (19):
- PREPL (prolyl endopeptidase like)
- KPNA6 (karyopherin subunit alpha 6)
- EXT1 (exostosin glycosyltransferase 1)
- NRIP1 (nuclear receptor interacting protein 1)
- LYN (LYN proto-oncogene, Src family tyrosine kinase)
- GZMK (granzyme K)
- MYDGF (myeloid derived growth factor)
- CDK19 (cyclin dependent kinase 19)
- OR7C1 (olfactory receptor family 7 subfamily C member 1)
- DDX60 (DExD/H-box helicase 60)
- DUT (deoxyuridine triphosphatase)
- CDC27 (cell division cycle 27)
- EBP (EBP cholestenol delta-isomerase)
- HERC6 (HECT and RLD domain containing E3 ubiquitin protein ligase family member 6)
- FAM162A (family with sequence similarity 162 member A)
- ATXN10 (ataxin 10)
- OR2W1 (olfactory receptor family 2 subfamily W member 1)
- ITGB4 (integrin subunit beta 4)
- CHMP1A (charged multivesicular body protein 1A)

Gene set: CPC012 ASC 24H-BRD-K28610502-10.0
